# TP53 (DataSet_03_278)

Organism: Homo sapiens
Source: KnockTF
Method: differential expression after knockdown or knockout of a transcription factor or cofactor; direction is not given

Most changed genes, in the source's order (500):
PLAC8, KRTAP19-1, SPARC, DYNLT4, S100A12, IL1B, WFDC3, GJA5, TAF6, ENO3, DNAJC6, MMP1, IGFBP3, WDR73, COL5A2, DAB2, FN1, ETV1, S100A8, SAA1, IL33, CD109, SAMD12, SNORD116-26, SPRR2A,
OR56B1, GPX2, TNFRSF10C, MIR30C2, VGLL1, DDAH1, TGFB2, MIR129-1, BMP4, TBR1, FBN1, CD163L1, HNMT, UTRN, EIF4E3, IFNB1, PRIM1, MMP2, FGF2, DLX5, GLRX, TMPRSS11E, SLC30A8, QTMAN, FEZ1,
MRAS, DIXDC1, SNORD116-29, NUDT6, EXPH5, PLK1, MME, S100A9, SNORA16B, OPHN1, PPP1R3C, MED25, SPRR2E, MIR30A, CCDC66, CBLL1, RERG, TAAR6, ROBO1, AKR1C2, TFPI2, H2AC12, MIR107, ITGBL1, BCKDHB,
CDK1, EPB41L2, TK2, STK31, CYB5D1, QPCT, KLK5, KCNA4, SNORD38A, CNOT10, CYP19A1, ACACA, MMP10, ACTBL2, SPRR3, GBP2, SYT14, HPSE, BDH2, PCNX2, SRP54, CAPNS2, EPB41L4A, MAP2, APCDD1,
SELENBP1, ARL15, LRRC69, CABYR, PDLIM5, SNORD7, OR6K2, EDNRA, IFT122, DNAI4, GCA, UBE2D4, AMY1B, RIMOC1, OPN3, OR6C3, SLITRK6, ABI3BP, HMGN3, SPRY4, KIAA0232, ZIC1, TNFSF8, ERAP2, DHX38,
SEPTIN4, COMMD10, APOBEC3D, FARP2, IFITM2, BDKRB2, POLK, C1orf141, CDH8, PGCKA1, TOP6BL, BMX, ARHGAP25, EFHC1, TMEM86A, SH3BGRL2, ENAM, GBP1, PAPSS2, MIR34B, KATNAL1, NALF1, ECHDC3, MAP6, TPTE2P1,
ZDHHC2, OOEP, CCDC80, GPNMB, KRT24, DPP10, TPPP2, SERPINB3, TNFSF15, PTPRK, DUSP6, H2BC10, SEL1L3, MAGI1, SEMA3C, OTC, ZNF573, TAS2R43, OMA1, OMP, AKT3, HEG1, MKI67, PLD5, EPS15,
MIR181C, ATG7, CD99L2, SNORD30, AKR1B15, SUMO1P1, NRXN3, GALNT7, KCNIP3, MAPK6, FKBP11, MATCAP2, LEMD1, SATB1, SGMS2, LCLAT1, PAK3, PRKACB, ZNF750, TRIM63, GSTO2, MIR26A2, CUX1, SLC25A40, IGFL1,
PARD3, POC5, DECR1, SERPINB4, ALG14, LIN52, FAM89A, NEXN, COPZ2, GRB14, IVNS1ABP, SFTA1P, ANXA5, MCTP1, DPY19L2P1, CCDC126, CETN3, GMPR, SLX1A, SNX24, GSTK1, CCDC144A, HDAC11, GULP1, ACSL1,
FRK, ZWINT, PBK, TTLL5, DMAP1, GSTA3, CLDN16, HDC, PKIB, SFMBT2, LARGE2, PPP1R1C, SAMSN1, OR9G1, SLC39A8, NEK1, RPGRIP1L, SYN3, MC4R, AMY2B, ACVR1, SMPD4, RASGRP3, MIR124-3, PRSS16,
GBE1, PTPRR, MIR183, SMPDL3B, SYCP2L, CCNYL1, LMBRD2, THNSL2, AGPS, NFIA, COL24A1, DNAJB4, SMC4, ST3GAL5, ELMOD3, TP53INP1, SNORA71D, ST3GAL3, DTX3, SKP2, PLGLB1, KRT7, SBSN, PPIP5K2, RNASE7,
ATG10, DIS3L, OR4C16, ATF6B, SPATA6, XPR1, SMAD1, SLC2A11, MANEA, PCDHGB4, SERPINB2, NEK11, SIPA1L1, CCBE1, CMKLR2, CEP15, C4orf33, ENPP1, KLF8, GPN3, AMPH, ZNF816, ANKRD1, ZNF571, TP53AIP1,
GPRC5B, CAPS2, HSFY1, DEFB119, ABCC3, SLC30A4, BCL7A, CDC14A, SNORD116-11, CARMIL1, SPRY1, SNORD61, EIF3I, DPY19L2, GBA3, LGALS1, TYW2, ADPRH, SNORA70F, MEIS2, DCDC2, BICC1, GFM1, LCA5, TRIM52,
COMMD1, SPRR2B, HMMR, PDHX, TBC1D15, KCNJ6, SPTLC3, TP63, STK10, CRMP1, CLIP4, TMEM139, LSM2, RGS2, MLH1, CRIM1, ATG4B, CA12, HNRNPUL2, TPTE2P2, DCTN4, PDE7A, SNRPB2, FAM47E, SH3BGRL,
SLC16A4, CTSS, FAM66C, ANPEP, OSBP2, KLRF1, STING1, ZNF461, TTC23L, SGTB, NDRG2, MS4A5, DKK1, PARG, IFT52, ZNF382, FAF1, ANO6, UBL3, RNF182, FGF20, GLIS3, BEND3, IVL, PIP4K2A,
RABL2B, RPP40, SLC15A2, CSTPP1, TTC14, FBXW10, POU2F2, ZNF143, DAGLB, MAGT1, CLDN24, FEZ2, E2F8, UBTD2, MRNIP, FGB, BNIP3L, SLC27A6, MGST3, DMRTA1, OPA1, KDM5B, CPA4, DZIP3, VAMP4,
PI3, KIAA1143, GK, PPEF1, MUC15, OVOL2, RASA1, TRAPPC10, ZNF385B, LIAS, ZNHIT6, LYPD1, PAQR3, CPE, FABP7, AOX1, LYST, STYK1, OLFML3, SAXO6, PATJ, KRTDAP, KCNS2, SLC22A5, CFL2,
DLGAP5, CDHR3, CHID1, THAP2, TNIK, CLK3, EHHADH, COX16, KLRK1, NAT10, SULT1B1, ACSL3, FBXO32, NUBPL, ARHGAP42, OSBPL9, SLC1A2, BEX1, MIR29A, BCL6, CMBL, NR2C1, CDCA4, LTBR, KIF2C,
PHLPP1, SNORA21, CDA, GLS, ZNF184, ZNF449, GPAA1, KIAA0319L, HTR4, PLIN1, TRIML2, ALG10, HEPHL1, AKR1C1, OR52B4, EPB41, TPD52L1, FIG4, HM13, ITPK1, TMC4, RYK, FRS2, SNORD16, CNTN1,
TOP2A, CIB2, IQCH, MIR124-2, MIR194-2, FAM66E, ATP10D, CCHCR1, TMEM168, SLC20A1, SYTL4, ARL5C, LY6K, LMBRD1, AKAP3, PIK3R1, TBC1D19, TIA1, ZNF684, SLC25A13, TMED10P1, CHCHD4, TIMP2, PWWP2A, COL1A2
